BRPF3
Homo sapiens, CM4AI KOLF21J CRISPRi Gene Perturbation Atlas, Harmonizome

Up-regulated genes (253):
ACADL, ACOT12, ACTR8, ADAM7, ADTRP, AMER2, APOBEC3H, ARHGEF15, ARID1A, ARMC9, ASB12, ASB5, ATIC, ATOH1, ATP4B, BHMT, BMP3, BROX, C1QTNF9, C7orf33, CACNG1, CATSPERE, CCDC177, CD69, CDC14A,
CEP135, CFHR4, CFP, CHD9, CHI3L2, CHRNA1, CHRNB2, CHRNG, CIBAR2, CILP, CLCA2, CLDN22, CLEC19A, CLEC6A, CNR1, COL19A1, COL20A1, COL22A1, COX6A2, CRYBB2, CSNK2A3, CT55, CXCL16, CYP3A4, CYP3A43,
DAO, DCAF17, DES, DLX2, DNAJC30, DOK2, DOK7, DUOX1, EDN2, ENG, ENY2, EPHB3, ERFE, ERVV-1, FADS6, FAM107B, FAM181B, FAM186A, FAM186B, FAM81B, FCN3, FLACC1, FNDC8, FNDC9, FOXN4,
FPR1, FRK, FRMD7, FSTL3, FZD1, GAREM2, GATA1, GCSAML, GDF6, GDPD5, GOLGA6A, GOLGA6L4, GORAB, GPR12, GPR132, GPR155, GPR37L1, GSTM2, GTF3C3, H2BW2, HGFAC, HK3, HMX3, HPCAL4, HTRA4,
IFNE, IL11RA, IL18R1, IL2RB, IL6, IQCN, IRAK2, IRGC, KAZALD1, KNSTRN, KRABD1, LBR, LHFPL2, LIPC, LOC124903233, LOX, LRRC63, LST1, LYNX1, MAB21L1, MAB21L2, MARCHF2, MB, MCIDAS, MED6,
MFSD2A, MFSD6L, MIA, MID2, MLANA, MMRN1, MNX1, MPP4, MROH2A, MS4A15, MSX2, MUC22, MYH4, MYL10, MYLK2, MYMK, MYOC, MYOZ2, NFKBIZ, NHERF2, NKX2-6, NMUR1, NPFFR1, NUTM2D, OR2A25,
OR2AK2, OR3A3, OR8A1, OR9Q1, OTOP2, OTP, OVOL3, P3R3URF, PAX5, PCDHA7, PCDHB4, PCDHGB6, PDE5A, PDILT, PEAR1, PGA5, PGBDF, PGLYRP2, PLCE1, PLEKHN1, PMP2, PNMA5, POPDC2, POU4F1, PPP4R2,
PSMD9, PSORS1C2, PTPRC, RAVER1, RCBTB1, RCVRN, RERGL, RIMBP2, RMP64, RNASE11, RNASE6, RUBCN, S100A6, S100G, SCARA5, SCG2, SDC1, SERPINC1, SERTM2, SHC4, SIRT5, SIX1, SLC10A4, SLC22A13, SLC2A5,
SLC36A3, SLC6A12, SLC6A2, SMAD2, SMIM23, SMIM31, SORL1, SPI1, SPINT3, SPRR2A, SULT1A4, SUPT20HL1, SYT15, TACR2, TBC1D3B, TBL3, TBX18, TBX21, TECTB, TGM4, TGM7, THTPA, TIFA, TLR3, TM4SF19,
TMEM191B, TMEM40, TMEM52B, TRAPPC6A, TSHZ1, TTC16, TTC29, TUT7, TYRP1, UBE2K, UBE2U, UBQLNL, UNC45B, VCX3A, VSX2, VWA5B2, VWC2L, WEE2, YJEFN3, ZACN, ZBTB20, ZBTB9, ZC3H12D, ZNF33A, ZNF33B,
ZNF385A, ZNF761, ZNF772
